Azathioprine-54 mg/kg in Water-Rat-Bone marrow-3d
Rattus norvegicus, Enrichr library DrugMatrix

Set type: genes differentially expressed in rat or human cells and tissues after a compound
Resource: https://ntp.niehs.nih.gov/drugmatrix/

Up-regulated or higher (314):
Dnaja2 Ppp1cc Sqor Fbxl5 Rps3a Septin1 Rnasek Rasgrp2 Rheb Tor1aip1 Lat Nme1 Pycard Cnn2 Rab11b Ppp1r18 Rgs19 Cox7b Lyz2 Rpl10a Atp5mc2 Znrf1 Prdx1 Mmp9 Cd48
Eif4ebp1 Selenow Slc25a3 Eif4a1 Tes Mrps5 Vsir Psma1 Prelid1 Lcp1 Pklr Ccdc80 Ndufb8 Mtarc2 Hopx Dpp7 Ptprc Rrp7a Ostf1 Nfe2l2 Psmb10 Kcnk6 Pdlim1 Psmb9 Msrb1
Myh9 Ggh Fgl2 Sparc Mgmt Arpc1b Ldha Hspe1 Arhgdib RGD1561181 Cebpd Gja1 Cavin3 Hck Pcna Sh3bgrl3 Cma1 Id3 Psma4 Calm2 Mdh2 Cpa3 Bri3 Samm50 Fuca1
Dohh Psmb7 Serp1 Plbd1 Atp5po Nme2 Pilrb2l2 Degs1 Nedd4 Taldo1 Cd74 Nubp1 Akr1b1 Pnp Cd302 Pts Sdf2l1 Ccng1 Eif3g Akr1a1 RGD1563521 Prg2 C1qa Pglyrp1 Sub1
Psmb3 Gstp1 Ninj1 Sert1 P4hb Manf Rpl32 Coa5 Adam15 Rack1 LOC100910973 RT1-DMa Dnajc3 Cr1l Cavin2 Grn C1qb Psmd6 Nkg7 Uqcrc2 Emc6 Septin9 Trir Clic2 Tpm4
Rpl10 Rab27a Map4k2 Babam2 Gpx8 Atp6v1c1 Lamtor2 Khk Pcolce Cd44 Lrg1 Ppp3ca Npc2 Gpx3 Slpi Acp5 Spp1 Tagln2 Fcnb Fkbp11 Adgre5 LOC498277 Septin5 Lgals1 Idh3g
Inhbe Lcn2 Ppp1ca Dstn Cotl1 Tmbim6 Ssr2 Ctss RT1-DMb Ly86 Myo1g Ywhag Anpep Rasa3 Acta2 Fmnl1 Tmem176a Evi2a Hp G6pd Bsg Smpd1 Ptpro Nedd8 Nudt21
Lamp2 Eef1g Pgam1 Rpl29 Lsp1 Pttg1ip Ca3 Psme1 Aif1 Vps29 Pabir1 Csrp1 Arhgap45 Vim Cdc42 Ifngr1 Tln1 Rps20 Xdh Ccl6 Atp5f1c Coro1b Rhog C2 Daam1
Psma2 Dynll1 Erp29 Tmed10 Unc119 Plac8 Lage3 Cox5a Pgk1 Glmp Orm1 Farsb Selenop Nherf1 Gtf2b C1h11orf98 RT1-Da Rnf130 Hspa5 Uso1 Itm2c Rac1 Itgb2 Pdia3 Anxa1
Capg Ptpn18 Cd63 Gsta2 Srgn Ctsc Pgls Copb2 Rps17 Ctla2a Smad5 Gmfg Npy Fermt3 Creld2 Apoa1 Ybx1 Ccr5 Rps5 Rab5if Hspa8 C5ar1 Kcna2 Ibsp LOC366772
Scamp2 Psmc2 Limd2 Shisa5 Rpsa Lgals3 Flna Laptm5 Ralb Apoe Fcgrt Cfl1 Ogfrl1 Fcna Prex1 Atp5f1d Tgfbr1 Cxcl12 Snw1 Psma6 C1qc Abi1 Gyg1 Hnrnpf Chst12
Ptpn7 Adamts9 Sod1 Cstb Ceacam1 P2rx1 Lamp1 Alox5ap Rps10 Ldhal1 Clec4a3 S100a4 Cbln2 Dnase1l3 Cops9 Rnaset2 Septin2 Dusp2 F5 Bud23 Ctsz Canx Gdi2 Slc40a1 Npm1
Pnrc2 Vwf Psmc4 Vcam1 Bach1 Cope Mrpl17 Lrp1 Ripk3 Atp5pb Cmtm7 Tmed2 Hmox1 Lamtor1

Down-regulated or lower (286):
Abcb10, Abtb1, Actl6a, Adora3, Afg3l2, Akap17a, Akt2, Alad, Alas2, Alox15, Als2cl, Ankmy2, Ankrd10, Ankrd13c, Anp32e, Arf5, Arhgap11a, Arl2bp, Arl5c, Asns, Atosb, Atp2b1, Atp5mc3, Atp6ap2, B3GNT1,
Baz1b, Bcas2, Bnip3l, Bpgm, Brd7, Brpf1, Bst1, Btf3, Btg2, Ca2, Calm3, Carhsp1, Cbx5, Ccna2, Ccni, Cd2bp2, Cd36, Cdc25b, Cdc45, Cdca4, Cdca8, Cdk1, Cdkn2c, Cdr2, Cdv3l1,
Cep85, Churc1, Cib1, Cic, Cisd1, Ckap5, Clk3, Clp1, Cnot10, Cnp, Cnppd1, Commd8, Cops4, Cpeb4, Creg1, Ctbp1, Cul3, Cxxc5, Cyb5a, Dek, Dennd5a, Dhrs11, Dhx38, Diaph1, Dnajc9,
Dot1l, Dusp7, Dut, Dync1i2, Ebf1, Eef1e1, Eif5, Emb, Eri1, Espl1, Fam117a, Fam174a, Fbxo11, Fbxo7, Fech, Fem1b, Fen1, Fmnl3, Fn3k, Fth1, Furin, Gadd45a, Gata1, Gclc, Gclm,
Gda, Glcci1, Gle1, Glod5, Gpcpd1, Gripap1, Guk1, Gypc, H1f0, H2az2, Haus4, Hbs1l, Hdac1, Hectd1, Hemgn, HIAT1, Hipk1, HIST1H4B, Hk1, Hmbs, Hmga2, Hmgb2, Hnrnpk, Hnrnpm, Ifrd2,
Igfbp5, Incenp, Ip6k1, Isca1, Itpa, Kat2b, Kcnn4, Kel, Kgd4, Kif15, Kifc1, Kmt2c, Kntc1, Larp4b, Lig1, Lig4, LOC120102456, LOC685548, Lsm14a, Lsm5, Lyl1, Maf1, Med25, Memo1, Mgst1,
Mier1, Minpp1, Mki67, Mknk1, Mkrn1, Mmp14, Mpp1, Mpst, Mrfap1, Mrpl28, Mrpl53, Mrps12, Msl2, Mta2, Mthfd2, Mybl2, Ncapd2, Ndel1, Ndufa5, Ndufb11, Nedd4l, Nlgn2, Nup107, Nup210, Nup93,
Nxt1, Pacc1, Pan3, Pcbp1, Phb2, Phf2, Pip4k2a, Pip5k1b, Plcl2, Polr2f, Popdc2, Ppm1a, Prc1, Prdx2, Prpf39, Prph, Prps1, Prr14, Psme4, Ptpa, Ptpn6, Racgap1, Rbbp6, Rbbp7, Rbm10,
Rbm39, Rbm8a, Rec114, Resf1, Rfc1, RGD1564906, Rgs12, Rmnd5a, Rnf10, Rnps1, Rpl12, Rpl23, Rpl39, Rpl6, Rps6, Rps8, Rrm1, Rsad2, S100a9, Sdcbp, Serbp1, Sf3b2, Slc30a9, Sltm, Slu7,
Smox, Snrnp27, Snx3, Snx5, Son, Stard7, Stmn1, Stmp1, Stradb, Syvn1, Tacr1, Tada1, Taf4, Tcf19, Tcp1, Tcp11l2, Tfrc, Thada, Tjap1, Tlnrd1, Tmcc2, Tmem14c, Tmem256, Tmem50a, Tmod1,
Tmpo, Top1, Tprg1l, Tpt1, Trak2, Trappc13, Tspan3, Ttyh3, Tuba1b, Tubb4b, Tubb5, Txn1, Txnip, Uba2, Ube2b, Ube2j2, Ube2l6, Ube2r2, Ubr7, Ucp2, Uhrf2, Urah, Urod, Usp32, Usp33,
Usp5, Usp7, Vdac3, Wbp2, Xpo1, Xpo7, Ybx3, Ypel4, Zc3h15-ps3, Zfand6, Zfc3h1
